Organism: Homo sapiens
Source: Harmonizome dataset CMAP Signatures of Differentially Expressed Genes for Small Molecules
Set type: small molecule perturbation
Association: gene-small molecule associations by differential expression of gene following small molecule perturbation
Measurement: gene expression by microarray

Increased expression (99):
TMT1A, STYK1, TEP1, SPRED2, SKIL, ADAP2, CPLANE2, AHI1, GTF2A1, KIT, KLHL11, ZNF652, SNHG14, NCOR2, ACP3, SLC7A11, SPAG6, S100A8, ALPK1, IGFBP3, TAPBP, MST1R, MAOB, GJA8, ALG13,
TAOK2, INSIG1, ZNF76, NDUFA5, ICA1, ZER1, RPL10, TMEFF1, KCNK12, ATM, MEF2D, SDC2, LLGL1, PGGHG, RASAL1, ZNF528, PLA2G3, RNF125, MINK1, CIDEB, HMGCS1, PRODH, IL11, RTN2, ARPIN,
DNAJC28, HFE, CATSPERZ, DDIT4, GRIK5, HIF3A, NPFFR1, ZMYND8, PSPH, HNRNPM, BMP6, CD48, CALML5, ATP10B, COL5A2, GNL3L, INHBE, CDO1, NR4A2, BMP1, BDKRB2, ANPEP, NUMA1, KLHL25, RNFT1,
TM4SF1, USP34, ANP32A-IT1, MED16, BORCS6, FOXG1, SCAPER, SPTLC2, MAX, JAKMIP2, IL4R, CGA, DUSP4, PDLIM5, ERN2, IL23A, HIPK2, KLHL24, SERPINE2, NPC1, SEC24D, MRPL41, UBTD1, RALGPS2

Decreased expression (98):
LIME1, BMP10, WDR62, PCDHA5, XRCC1, LZTS3, DNAJA4, LYPD1, ERMAP, DGCR11, LSM14B, TAB1, XYLT2, RELN, PRELID3A, PARD6A, ASAP1-IT1, LY6D, OTUD3, LOC390998, CDK20, NME5, ETNK2, CEP112, PHEX,
S100A2, RPL10L, GSTM2, TUT1, HOXA4, EDAR, ZNF532, DTX4, SLC47A1, GSTA4, TSC22D4, ABLIM3, QSER1, ERCC5, VCPIP1, RAD54L2, FOXI1, PREX2, A4GALT, TEX14, STARD13, FBXW4P1, HTR1E, TYRP1, C19orf73,
CXXC4, SMPD2, ZNF573, FAM204A, SLC9A1, DSCAM, FOXRED2, GK2, TMEM132A, ZNF137P, ONECUT1, ZNF442, IRF2BP1, C1orf159, FAAP100, SLC3A1, FBXO4, CRY2, RHOH, HOXC5, KCNN4, CLCF1, IFT54, ZFP37, TLR2,
KCNMB3, ATAD5, CD83, SECTM1, PLCD1, ABCA7, CTRL, SGK2, HMOX1, RSPH14, ANXA2P3, MVP, POLR1F, RASL11B, KLRG1, GPRIN2, ITGA3, TBC1D17, IL22, CARD8, FAM110B, NPTX1, STAG3L1

Set: dihydroergocristine-2895
